Set: Voriconazole_NCI-H2347
Species: Homo sapiens
Database: Harmonizome dataset Tahoe Therapeutics Tahoe 100M Perturbation Atlas
Description: Voriconazole perturbation in NCI-H2347 cell line (Tahoe Therapeutics)
Set type: drug perturbation
Association: gene-drug perturbation associations by differential expression of gene following drug perturbation
Measurement: gene expression by RNA-seq

Increased expression (100):
- FN1 (fibronectin 1)
- DCBLD2 (discoidin, CUB and LCCL domain containing 2)
- PABPC1 (poly(A) binding protein cytoplasmic 1)
- MAL2 (mal, T cell differentiation protein 2)
- CCNL1 (cyclin L1)
- TFG (trafficking from ER to golgi regulator)
- RNF145 (ring finger protein 145)
- NCKAP1 (NCK associated protein 1)
- MARCHF6 (membrane associated ring-CH-type finger 6)
- ELL2 (elongation factor for RNA polymerase II 2)
- HSPA5 (heat shock protein family A (Hsp70) member 5)
- MAP4K5 (mitogen-activated protein kinase kinase kinase kinase 5)
- EEF2 (eukaryotic translation elongation factor 2)
- MSMO1 (methylsterol monooxygenase 1)
- ADAM9 (ADAM metallopeptidase domain 9)
- SREK1 (splicing regulatory glutamic acid and lysine rich protein 1)
- CDC73 (cell division cycle 73)
- DSCAM (DS cell adhesion molecule)
- FNDC3B (fibronectin type III domain containing 3B)
- DHX15 (DEAH-box helicase 15)
- LRRFIP2 (LRR binding FLII interacting protein 2)
- USP3 (ubiquitin specific peptidase 3)
- KDM6A (lysine demethylase 6A)
- ANXA1 (annexin A1)
- DHX9 (DExH-box helicase 9)
- TSC22D2 (TSC22 domain family member 2)
- MATR3 (matrin 3)
- POTEF (POTE ankyrin domain family member F)
- PAPOLA (poly(A) polymerase alpha)
- PEG10 (paternally expressed 10)
- EEF1A1 (eukaryotic translation elongation factor 1 alpha 1)
- HNRNPDL (heterogeneous nuclear ribonucleoprotein D like)
- WAC (WW domain containing adaptor with coiled-coil)
- NUP58 (nucleoporin 58)
- WDR43 (WD repeat domain 43)
- TXNRD1 (thioredoxin reductase 1)
- FXR1 (FMR1 autosomal homolog 1)
- RYK (receptor like tyrosine kinase)
- ANXA5 (annexin A5)
- PSMD14 (proteasome 26S subunit, non-ATPase 14)
- NFKBIZ (NFKB inhibitor zeta)
- HNRNPA1 (heterogeneous nuclear ribonucleoprotein A1)
- WDR36 (WD repeat domain 36)
- OLA1 (Obg like ATPase 1)
- CD109 (CD109 molecule)
- BHLHE40 (basic helix-loop-helix family member e40)
- ATP13A3 (ATPase 13A3)
- EPS8 (EGFR pathway substrate 8, signaling adaptor)
- ZNF292 (zinc finger protein 292)
- RBM33 (RNA binding motif protein 33)
- FIP1L1 (factor interacting with PAPOLA and CPSF1)
- IPO7 (importin 7)
- RRAS2 (RAS related 2)
- TBL1XR1 (TBL1X/Y related 1)
- ACTR3 (actin related protein 3)
- NPM1 (nucleophosmin 1)
- ECT2 (epithelial cell transforming 2)
- EIF3H (eukaryotic translation initiation factor 3 subunit H)
- RAD23B (RAD23 nucleotide excision repair protein B)
- UBQLN1 (ubiquilin 1)
- CHD1 (chromodomain helicase DNA binding protein 1)
- G2E3 (G2/M-phase specific E3 ubiquitin protein ligase)
- UBA6 (ubiquitin like modifier activating enzyme 6)
- EIF3E (eukaryotic translation initiation factor 3 subunit E)
- UBE2E3 (ubiquitin conjugating enzyme E2 E3)
- VAPA (VAMP associated protein A)
- GLS2 (glutaminase 2)
- SCEL (sciellin)
- ADAM17 (ADAM metallopeptidase domain 17)
- HYCC1 (hyccin PI4KA lipid kinase complex subunit 1)
- TRA2B (transformer 2 beta homolog)
- ACSL3 (acyl-CoA synthetase long chain family member 3)
- FAM3C (FAM3 metabolism regulating signaling molecule C)
- RNF19A (ring finger protein 19A, RBR E3 ubiquitin protein ligase)
- TOP2B (DNA topoisomerase II beta)
- NFKB1 (nuclear factor kappa B subunit 1)
- LRRC1 (leucine rich repeat containing 1)
- AHCTF1 (AT-hook containing transcription factor 1)
- TMEM131L (transmembrane 131 like)
- HMGA1 (high mobility group AT-hook 1)
- CNOT4 (CCR4-NOT transcription complex subunit 4)
- RHEB (Ras homolog, mTORC1 binding)
- MBNL1 (muscleblind like splicing regulator 1)
- CLINT1 (clathrin interactor 1)
- NAMPT (nicotinamide phosphoribosyltransferase)
- YTHDC1 (YTH N6-methyladenosine RNA binding protein C1)
- UBE2E2 (ubiquitin conjugating enzyme E2 E2)
- NUP54 (nucleoporin 54)
- SPAG9 (sperm associated antigen 9)
- MSN (moesin)
- PRKDC (protein kinase, DNA-activated, catalytic subunit)
- PPP2R2A (protein phosphatase 2 regulatory subunit Balpha)
- ZNF654 (zinc finger protein 654)
- BTAF1 (B-TFIID TATA-box binding protein associated factor 1)
- QKI (QKI, KH domain containing RNA binding)
- CNBP (CCHC-type zinc finger nucleic acid binding protein)
- MIS18BP1 (MIS18 binding protein 1)
- UPP1 (uridine phosphorylase 1)
- NT5E (5'-nucleotidase ecto)
- ARRDC3 (arrestin domain containing 3)

Decreased expression (100):
PTMA TMSB10 FTL LPP ITGA2 IGFBP3 LAMB3 GAPDH ACTG1 FBXO32 IFI27 WSB1 PARP14 IFI6 LIMCH1 SAMD4A TMSB4X EXT1 HSP90B1 IFI16 ISG15 STAT1 SOX4 CSTB EFNA5
TPT1 AHNAK RNF213 IFITM3 YWHAZ EIF1 CD2AP ENO1 DDX60 P4HA1 S100A6 RAB11FIP1 HSP90AA1 RRBP1 IFITM1 LMNA TM4SF1 HLA-B LMO7 ERO1A H1-0 RAI14 BASP1 MX2 MT2A
RPL34 EIF2AK2 IFIH1 IFIT3 SQSTM1 HLA-A RPS19 MX1 RPL35A RPLP1 PLOD2 GOLGB1 MAP3K13 SP100 ZFP36L1 RBM47 TPM4 ABCA1 ANKIB1 BZW1 DDX60L S100A10 ZBTB20 GRB10 CAVIN1
ZSWIM6 TANC2 INPP4B RAB7A VIM AP3B1 RPS29 NPEPPS ETV6 PLSCR1 FRMD5 NUCKS1 SPATS2L TXNIP KDM5B ARHGEF3 MAML2 GNAS RIGI AHNAK2 HSPB1 GPRC5A ARHGAP5 MDK RPL23
